CPC007 HA1E 24H-BRD-K60870698-10.0
Homo sapiens, Enrichr library LINCS L1000 Chem Pert

Set type: genes differentially expressed after treatment with a drug or compound
Resource: https://clue.io/

Up-regulated or higher (183):
AASS, ABCA4, ABCA5, ABI2, ADCYAP1, ADH5, ADRA1A, AKAP13, AKR1B1, ALDH3A1, ANK1, ANKMY1, ANP32A, AP2S1, APEH, APOB, APOE, APOO, ARG2, ARHGAP19, ARHGEF3, ARL4A, ASB4, ASCL3, ASMTL,
ATAD2, ATG9A, ATP2B3, ATP6V0E1, ATXN10, AVP, B4GALT4, BAP1, BDH2, BIRC2, BNC2, C11orf71, C19orf53, C2orf72, CA12, CA3, CA4, CACNA1G, CACNA1H, CASC3, CASP1, CASP6, CAV2, CCDC144A, CCHCR1,
CCL25, CCNA2, CCR9, CD300A, CDC14B, CDC42EP1, CEP164, CEP76, CEP83, CERS4, CETN1, CFH, CGGBP1, CHD1L, CHMP1B, CLCNKB, CLP1, CNKSR1, CNPY2, COL1A1, CREB3L1, CRELD2, CST6, CSTA, CTF1,
DCAF11, DDB2, DERA, DHPS, DICER1, DLGAP2, DNAI2, DPM2, ELAVL2, ENC1, ENPP1, ERBB3, ESR1, EXPH5, FAM135A, FBXO24, FLJ42627, FOXC2, GAPDH, GHR, GNAQ, GNL3L, GOLGB1, GPR22, GTF2F1,
GTF2H3, GUCY1B1, GUCY1B2, GUF1, GYS1, HADHA, HADHB, HDAC6, HDC, HDGFL3, HEMK1, HES1, HLF, HNRNPAB, HSP90B1, HSPH1, IFT122, IGHM, IL15, IL16, INVS, KAZALD1, KCNK5, KDM4A, KIF5C,
KIR2DS5, KLHL21, KRIT1, LAMA1, LEPR, LOXL1, LRRC14, MAPRE3, MBNL2, MELK, MPC2, NKAPD1, NR1H2, NTRK2, NUP214, OAT, OR2B2, OXSR1, P4HTM, PCGF1, PHGDH, PKP3, PLS1, PNMA2, PPP1R17,
PPP3CB, PRCP, PRPF18, PSMB8, PTK2B, PTMA, RAB11FIP2, RABL6, RAD50, RASGRF1, REG1CP, RHOV, RNF34, SGF29, SIRT3, SMC1A, SPACA9, STAT3, STIMATE, STXBP1, TAF4, TANK, TCP11L1, TCTN3, TIMCC,
TLCD3A, UBE2C, UGT8, VWA7, WASHC3, XPNPEP2, ZC3H7B, ZNF586

Down-regulated or lower (104):
- ACOX1 (acyl-CoA oxidase 1)
- ACSL5 (acyl-CoA synthetase long chain family member 5)
- AMOT (angiomotin)
- APAF1 (apoptotic peptidase activating factor 1)
- ARHGEF40 (Rho guanine nucleotide exchange factor 40)
- ASB1 (ankyrin repeat and SOCS box containing 1)
- ASS1 (argininosuccinate synthase 1)
- ATP2C1 (ATPase secretory pathway Ca2+ transporting 1)
- ATP5MJ (ATP synthase membrane subunit j)
- ATP6V1D (ATPase H+ transporting V1 subunit D)
- ATXN2L (ataxin 2 like)
- BAD (BCL2 associated agonist of cell death)
- BAIAP3 (BAI1 associated protein 3)
- BCLAF1 (BCL2 associated transcription factor 1)
- BEND5 (BEN domain containing 5)
- BTN3A1 (butyrophilin subfamily 3 member A1)
- C2CD2 (C2 calcium dependent domain containing 2)
- CAMSAP1 (calmodulin regulated spectrin associated protein 1)
- CAPNS1 (calpain small subunit 1)
- CAPRIN1 (cell cycle associated protein 1)
- CCL18 (C-C motif chemokine ligand 18)
- CCR4 (C-C motif chemokine receptor 4)
- CD36 (CD36 molecule (CD36 blood group))
- CD84 (CD84 molecule)
- CD86 (CD86 molecule)
- CEBPB (CCAAT enhancer binding protein beta)
- CEND1 (cell cycle exit and neuronal differentiation 1)
- CENPA (centromere protein A)
- CHRNA4 (cholinergic receptor nicotinic alpha 4 subunit)
- CNIH1 (cornichon family member 1)
- CNOT7 (CCR4-NOT transcription complex subunit 7)
- COPE (coat protein complex I subunit epsilon)
- CR2 (complement C3d receptor 2)
- CRYBB1 (crystallin beta B1)
- CYP3A43 (cytochrome P450 family 3 subfamily A member 43)
- DAXX (death domain associated protein)
- DDX3X (DEAD-box helicase 3 X-linked)
- DEGS1 (delta 4-desaturase, sphingolipid 1)
- DNAH9 (dynein axonemal heavy chain 9)
- DOCK6 (dedicator of cytokinesis 6)
- EID1 (EP300 interacting inhibitor of differentiation 1)
- EPRS1 (glutamyl-prolyl-tRNA synthetase 1)
- FAM162A (family with sequence similarity 162 member A)
- FERMT2 (FERM domain containing kindlin 2)
- FGA (fibrinogen alpha chain)
- FRS3 (fibroblast growth factor receptor substrate 3)
- GFI1B (growth factor independent 1B transcriptional repressor)
- GOLGA6A (golgin A6 family member A)
- GPR25 (G protein-coupled receptor 25)
- GTF2A1 (general transcription factor IIA subunit 1)
- GTF2H5 (general transcription factor IIH subunit 5)
- H2AZ2 (H2A.Z variant histone 2)
- HDGFL3 (HDGF like 3)
- HINT1 (histidine triad nucleotide binding protein 1)
- HMOX1 (heme oxygenase 1)
- HROB (homologous recombination factor with OB-fold)
- IDH3G (isocitrate dehydrogenase (NAD(+)) 3 non-catalytic subunit gamma)
- IGFALS (insulin like growth factor binding protein acid labile subunit)
- KDELR2 (KDEL endoplasmic reticulum protein retention receptor 2)
- KDSR (3-ketodihydrosphingosine reductase)
- KIAA0509
- KIAA0753 (KIAA0753)
- LSR (lipolysis stimulated lipoprotein receptor)
- MAN2B1 (mannosidase alpha class 2B member 1)
- MAPKAPK2 (MAPK activated protein kinase 2)
- NIPSNAP1 (nipsnap homolog 1)
- NPR2 (natriuretic peptide receptor 2)
- NQO2 (N-ribosyldihydronicotinamide:quinone dehydrogenase 2)
- NR2E3 (nuclear receptor subfamily 2 group E member 3)
- NRIP1 (nuclear receptor interacting protein 1)
- NUS1P3 (NUS1 pseudogene 3)
- ODAD2 (outer dynein arm docking complex subunit 2)
- OR10J1 (olfactory receptor family 10 subfamily J member 1)
- OXCT1 (3-oxoacid CoA-transferase 1)
- PAICS (phosphoribosylaminoimidazole carboxylase and phosphoribosylaminoimidazolesuccinocarboxamide synthase)
- PCLAF (PCNA clamp associated factor)
- PLA2G15 (phospholipase A2 group XV)
- PLEKHH3 (pleckstrin homology, MyTH4 and FERM domain containing H3)
- POP4 (POP4 ribonuclease P/MRP subunit)
- POU2F1 (POU class 2 homeobox 1)
- POU2F2 (POU class 2 homeobox 2)
- PRKACA (protein kinase cAMP-activated catalytic subunit alpha)
- PRKACB (protein kinase cAMP-activated catalytic subunit beta)
- PRSS23 (serine protease 23)
- PRUNE1 (prune exopolyphosphatase 1)
- PSME1 (proteasome activator subunit 1)
- PSMG1 (proteasome assembly chaperone 1)
- PTPN21 (protein tyrosine phosphatase non-receptor type 21)
- PXN (paxillin)
- RECK (reversion inducing cysteine rich protein with kazal motifs)
- RPN1 (ribophorin I)
- SATB1 (SATB homeobox 1)
- SMNDC1 (survival motor neuron domain containing 1)
- SOD2 (superoxide dismutase 2)
- SPDL1 (spindle apparatus coiled-coil protein 1)
- SPINK2 (serine peptidase inhibitor Kazal type 2)
- SRC (SRC proto-oncogene, non-receptor tyrosine kinase)
- STAT5B (signal transducer and activator of transcription 5B)
- TEAD3 (TEA domain transcription factor 3)
- THAP11 (THAP domain containing 11)
- TJP1 (tight junction protein 1)
- TP53BP1 (tumor protein p53 binding protein 1)
- XBP1 (X-box binding protein 1)
- ZMYM2 (zinc finger MYM-type containing 2)
